Organism: Homo sapiens
Source: Harmonizome dataset Carcinogenome Chemical Perturbation Carcinogenicity Signatures
Set type: small molecule perturbation
Association: gene-small molecule perturbation associations by differential expression of gene following small molecule perturbation
Measurement: gene expression by L1000 assay

Increased expression (11):
- E2F2 (E2F transcription factor 2)
- C2CD2 (C2 calcium dependent domain containing 2)
- SPAG4 (sperm associated antigen 4)
- SNAP25 (synaptosome associated protein 25)
- IFNAR1 (interferon alpha and beta receptor subunit 1)
- SLC37A4 (solute carrier family 37 member 4)
- ACAA1 (acetyl-CoA acyltransferase 1)
- COMP (cartilage oligomeric matrix protein)
- ATP1A3 (ATPase Na+/K+ transporting subunit alpha 3)
- STMN2 (stathmin 2)
- PLEKHJ1 (pleckstrin homology domain containing J1)

Decreased expression (14):
- DIPK1A (divergent protein kinase domain 1A)
- HMG20B (high mobility group 20B)
- DSG2 (desmoglein 2)
- GTPBP8 (GTP binding protein 8)
- CCNB2 (cyclin B2)
- MSN (moesin)
- CD44 (CD44 molecule (IN blood group))
- FPGS (folylpolyglutamate synthase)
- KDM3A (lysine demethylase 3A)
- BASP1 (brain abundant membrane attached signal protein 1)
- GRWD1 (glutamate rich WD repeat containing 1)
- DCK (deoxycytidine kinase)
- COTL1 (coactosin like F-actin binding protein 1)
- EEIG1 (estrogen-induced osteoclastogenesis regulator 1)

Set: CRCGN016_MCF10A.TP53.M_24H:A04
DMSO perturbation at 24 h in MCF10A.TP53.M (Carcinogenome)
